Organism: Homo sapiens
Source: Enrichr library LINCS L1000 Chem Pert Consensus Sigs
Set type: genes differentially expressed after treatment with a drug or compound
Resource: https://maayanlab.cloud/sigcom-lincs/#/Download

Up-regulated or higher (245):
HOPX, MAP7, PLCB1, LOX, S100A7, APOD, ACTN2, AKR1C3, DNTT, CTSC, PPP1R1A, GBP1, LDHB, IFI44, NNMT, S100A8, IFIT1, PDZK1, ADAR, MNDA, RNASE2, AKR7A2, IDO1, NEK7, CA12,
ACSL1, CXCL13, ERAP2, SEMA4D, FOSL2, NUSAP1, PEA15, SH3YL1, ATP8B4, RPS5, SCG2, LTF, TLR4, S100A9, CCR7, HBB, PLIN1, GNA15, CKS1B, PSMB9, SLC15A2, RBM47, CENPU, TENT5A, IFITM1,
PIP, CD86, RETREG1, SLC2A5, PTHLH, GPD1, CSTA, SNX3, ABHD5, VSNL1, ADM, POSTN, SELENOP, LAP3, TLE4, TMED3, TSPAN13, HILPDA, PERP, MB, SEL1L3, RBPJ, MPHOSPH8, PIP5K1B, PRDX6,
ARPC5, MSRB2, EHBP1, VTCN1, SPRR1B, USP18, ZNF652, PC, CST7, JADE2, NRN1, GPRC5B, EIF3F, KYNU, PCCB, AK4, FAR2, CEACAM8, APOL6, IFIT2, TIMP4, LSP1, TIMM9, NEFM, COX7A2L,
TFEC, TRIM22, PFKFB3, SLC2A1, SLC1A1, GLUL, LYRM4, LY6E, GPR171, LBP, DENND1B, CREB1, SLC27A2, SLPI, CXCL10, MDH1, TNFAIP8, CASP7, IKZF1, FYB1, KIF1B, RHOH, LAIR1, TRIP6, DIPK1A,
DHDDS, RNF125, RNF141, IFIT3, PPA1, AUTS2, DAB2, AAMDC, REEP1, IGFBP5, SAP30, PXDN, NPY1R, HERC5, CLU, DHRS9, BST2, SLN, SIRT3, AKAP7, CDC25B, TCAF1, TTN, MYL6B, TFF1,
ELANE, PGAM1, SLC1A3, TNFSF10, SCGB2A2, SNUPN, SNAP25, FPR1, EXOSC4, COQ8A, SPINK2, ADA, RIPOR2, MT2A, CPVL, CASP10, RAP1GAP2, NMI, ANXA3, CXCL11, AGTR1, QDPR, CXCL14, FBXL5, ADIPOQ,
ASPA, APEX1, QPRT, TXNIP, PCLAF, TYMS, HBD, MYL1, RTP4, CX3CR1, BTN3A3, RSAD2, PLIN3, GCA, CAMK2N1, NFE2, SLC38A2, B4GALT5, PEX11A, CCNB2, PCNA, GSTK1, GIMAP4, CXCL12, ME1,
SNX10, SIRPA, MYL2, GPR37, TPD52L1, BPGM, BEX1, GZMA, SELL, TPM4, CTSG, LIMA1, OAS2, SORL1, PEX3, PAK1, ADAMTS1, OLR1, OXTR, SLC31A2, HEATR1, GAP43, AGBL5, IFI44L, TARP,
MCM6, AKAP10, CGA, ADGRE1, BLNK, SLC19A3, SMAGP, CIAO3, UGP2, CCL8, DNM1L, SASH3, FEZ1, CPD, DNAJC12, KLK5, COG7, IFI6, IL1RN, SHTN1

Down-regulated or lower (245):
TPST2, PDE4D, TCF21, ODC1, MPPED2, GPRASP1, DES, HBEGF, ACSL5, SLIT2, HLA-DPA1, AOPEP, HEY1, NKX2-1, FBLN1, PLXNA2, S100P, KRT19, FOSB, MOXD1, NFATC3, RAP2A, NDNF, LAMP5, REG1A,
NAV2, OLFM4, COCH, KCND3, EYA2, SULF1, FOXF1, ABCG2, PTCH1, GPR161, TPSAB1, EMILIN1, CNN1, SYNM, PID1, RFK, MGP, PRELP, CDK9, RAI2, MUC4, HSPG2, SIK1, SMAD7, ITGB3,
GREM1, FILIP1L, SLC26A4, SQLE, TPPP3, TBC1D4, SST, NID1, LRP12, BTG3, CCL20, ACTG2, PFKL, CYP24A1, ASPN, FHOD3, AHCYL2, RGCC, NPIPA1, CXCL1, BGN, USP7, PPP1R13B, NCAM1, NCAN,
METRN, PALLD, ADGRL2, ID3, S100A10, FADS1, CDH1, ADIRF, ADORA2B, SMTN, ASCL1, NBL1, PLAT, THBD, SOX9, GOLGA8H, BAG2, SAMD4A, MMP11, CTSK, PDE4A, DOCK4, PFN2, NSMF, TMEM100,
VWF, COL21A1, DDAH1, ID4, SFRP4, AKT3, EZR, TUBB6, PRSS12, COL6A2, TUBB2B, KRT8, COL14A1, CD40, OLFML2A, CCN2, CCN1, PEG3, MYLK, TNC, ATP6AP2, ADGRG2, CRLF1, MATN2, AXL,
FERMT2, ACP5, CD200, MICAL1, ITGA6, WFDC1, LMNA, NXF1, GOLGA8A, EPS8, NOTCH1, PDLIM4, MFAP2, MXRA5, SERPINB4, DACT1, ANOS1, CADM1, CHP1, GPATCH8, GPX2, CHP2, CHD7, HSD17B6, TPSB2,
CORO1B, SDC2, EMP2, FAM171A1, SLC4A4, SATB2, CDH5, MMP12, PCGF2, MDK, GPER1, PLS3, LGR5, NXN, TGFB1I1, SRC, TOX3, E2F2, MTUS1, CHFR, MCAM, OGN, GAS6, CPM, TMC5,
JAM3, CRY1, CXCL5, UCHL1, ZBTB10, SULT1A1, LGALS1, AK1, SLC47A1, TMSB15A, NUP85, CCDC69, CCNL2, GNG4, ROBO1, COMP, PLN, AGR2, DDX3X, PRKDC, LTBP4, FZD10, AKAP12, CD93, COL11A1,
ICAM2, PMP22, PKIA, TUBA1A, TNS3, TSPYL5, PLD3, SULT1A2, PDZRN3, DPYSL3, TSPAN4, RGS5, CLEC2B, COL18A1, CYP4B1, FADS2, PBX3, AEBP1, CLCA4, MICALL2, HHEX, FRY, TMEM204, ENC1, ID1,
SERPINF1, TBX3, RELB, PGC, IKBKE, ENGASE, HPGD, FXYD6, CNN3, ARHGAP6, UST, MYH11, FLNA, PIR, SLC19A2, SNAI2, RPS6KA2, FCGBP, LTBP3, SLC23A2

Set: SR-1001
